CPC009 HCC515 6H-rifapentine-10.0
Homo sapiens, Enrichr library LINCS L1000 Chem Pert

Set type: genes differentially expressed after treatment with a drug or compound
Resource: https://clue.io/

Up-regulated or higher (41):
- BAZ1B (bromodomain adjacent to zinc finger domain 1B)
- BCAN (brevican)
- FPGS (folylpolyglutamate synthase)
- ADGRB1 (adhesion G protein-coupled receptor B1)
- SNHG20 (small nucleolar RNA host gene 20)
- TARBP1 (tRNA guanosine 2 -O-methyltransferase TARBP1)
- C5 (complement C5)
- CEP135 (centrosomal protein 135)
- CREBBP (CREB binding lysine acetyltransferase)
- ATXN10 (ataxin 10)
- CTRB2 (chymotrypsinogen B2)
- GTF2E2 (general transcription factor IIE subunit 2)
- AP2S1 (adaptor related protein complex 2 subunit sigma 1)
- AOAH (acyloxyacyl hydrolase)
- DPF2 (double PHD fingers 2)
- CLCNKB (chloride voltage-gated channel Kb)
- AMACR (alpha-methylacyl-CoA racemase)
- AP3S2 (adaptor related protein complex 3 subunit sigma 2)
- ARFRP1 (ARF related protein 1)
- ARHGEF7 (Rho guanine nucleotide exchange factor 7)
- LOC100499177
- CASP6 (caspase 6)
- APBA1 (amyloid beta precursor protein binding family A member 1)
- ATP9A (ATPase phospholipid transporting 9A)
- BAHD1 (bromo adjacent homology domain containing 1)
- CLDN7 (claudin 7)
- BRF2 (BRF2 general transcription factor IIIB subunit)
- CD44 (CD44 molecule (IN blood group))
- C19orf53 (chromosome 19 open reading frame 53)
- IFNA2 (interferon alpha 2)
- MERTK (MER proto-oncogene, tyrosine kinase)
- IGHM (immunoglobulin heavy constant mu)
- BFSP2 (beaded filament structural protein 2)
- SPATA6 (spermatogenesis associated 6)
- NFX1 (nuclear transcription factor, X-box binding 1)
- FGA (fibrinogen alpha chain)
- C6orf62 (chromosome 6 open reading frame 62)
- GBE1 (1,4-alpha-glucan branching enzyme 1)
- GYPA (glycophorin A (MNS blood group))
- ATF4 (activating transcription factor 4)
- C1QL1 (complement C1q like 1)

Down-regulated or lower (64):
- TCFL5 (transcription factor like 5)
- WWC2 (WW and C2 domain containing 2)
- COPS8 (COP9 signalosome subunit 8)
- ADRB3 (adrenoceptor beta 3)
- ACAA2 (acetyl-CoA acyltransferase 2)
- ASAP2 (ArfGAP with SH3 domain, ankyrin repeat and PH domain 2)
- TJAP1 (tight junction associated protein 1)
- ACSF2 (acyl-CoA synthetase family member 2)
- ETS1 (ETS proto-oncogene 1, transcription factor)
- IDUA (alpha-L-iduronidase)
- APOBEC3G (apolipoprotein B mRNA editing enzyme catalytic subunit 3G)
- CD163 (CD163 molecule)
- CYLD (CYLD lysine 63 deubiquitinase)
- KRT31 (keratin 31)
- TADA3 (transcriptional adaptor 3)
- HMOX1 (heme oxygenase 1)
- HSPG2 (heparan sulfate proteoglycan 2)
- COPZ1 (coat protein complex I subunit zeta 1)
- ALOX5AP (arachidonate 5-lipoxygenase activating protein)
- HAB1
- CD7 (CD7 molecule)
- ATP6V0E1 (ATPase H+ transporting V0 subunit e1)
- SYTL2 (synaptotagmin like 2)
- MEAK7 (MTOR associated protein MEAK7)
- SNHG32 (small nucleolar RNA host gene 32)
- GMFB (glia maturation factor beta)
- BNIP3 (BCL2 interacting protein 3)
- NUP88 (nucleoporin 88)
- ATP2B3 (ATPase plasma membrane Ca2+ transporting 3)
- KCNK10 (potassium two pore domain channel subfamily K member 10)
- PLEKHH3 (pleckstrin homology, MyTH4 and FERM domain containing H3)
- CHRNG (cholinergic receptor nicotinic gamma subunit)
- ENPP1 (ectonucleotide pyrophosphatase/phosphodiesterase 1)
- FAM53B (family with sequence similarity 53 member B)
- ATG4A (autophagy related 4A cysteine peptidase)
- KDM4C (lysine demethylase 4C)
- NENF (neudesin neurotrophic factor)
- KDM6A (lysine demethylase 6A)
- COPS7B (COP9 signalosome subunit 7B)
- IL17RC (interleukin 17 receptor C)
- NR4A3 (nuclear receptor subfamily 4 group A member 3)
- CROCCP3 (CROCC pseudogene 3)
- AGRN (agrin)
- MAGI1 (membrane associated guanylate kinase, WW and PDZ domain containing 1)
- DCAF11 (DDB1 and CUL4 associated factor 11)
- CELSR3 (cadherin EGF LAG seven-pass G-type receptor 3)
- CDC14B (cell division cycle 14B)
- DECR2 (2,4-dienoyl-CoA reductase 2)
- HYOU1 (hypoxia up-regulated 1)
- IFNAR1 (interferon alpha and beta receptor subunit 1)
- IFT74 (intraflagellar transport 74)
- BLTP1 (bridge-like lipid transfer protein family member 1)
- CDH6 (cadherin 6)
- IFT122 (intraflagellar transport 122)
- IGFBP1 (insulin like growth factor binding protein 1)
- DPT (dermatopontin)
- HUS1 (HUS1 checkpoint clamp component)
- HAVCR1 (hepatitis A virus cellular receptor 1)
- GOLT1B (golgi transport 1B)
- APMAP (adipocyte plasma membrane associated protein)
- DTNB (dystrobrevin beta)
- HLA-DRA (major histocompatibility complex, class II, DR alpha)
- ULK2 (unc-51 like autophagy activating kinase 2)
- KRT5 (keratin 5)
